# APOBEC3F

Organism: Homo sapiens
Source: Harmonizome dataset CM4AI KOLF21J CRISPRi Gene Perturbation Atlas
Set type: gene perturbation
Association: gene-gene perturbation associations by differential expression of gene A following perturbation of gene B
Measurement: gene expression by RNA-seq

apolipoprotein B mRNA editing enzyme, catalytic polypeptide-like 3F. This gene is a member of the cytidine deaminase gene family. It is one of seven related genes or pseudogenes found in a cluster, thought to result from gene duplication, on chromosome 22. Members of the cluster encode proteins that are structurally and functionally related to the C to U RNA-editing cytidine deaminase APOBEC1. It is thought that the proteins may be RNA editing enzymes and have roles in growth or cell cycle control. Alternatively spliced transcript variants encoding different isoforms have been identified. [provided by RefSeq, Jul 2008] (NCBI Entrez Gene Database, 200316)

Increased expression (292):
FPR3, LIPN, LRRTM2, GNLY, MC4R, SCGB3A1, CD160, MGAM2, TMEM151A, RIMBP2, AZGP1, LRRC14B, PDZD9, SH2D7, RXFP2, SLC26A9, HBA2, TSSK4, CFHR5, SLC6A19, ALB, OR6C76, TNFRSF13B, SLC6A5, SLC6A1,
CARD18, CDH5, FAM180A, WDR87, OR2J2, KCNJ4, DSG4, PCDH8, MS4A18, OR2AJ1, SMIM5, CD69, DLL4, COPZ2, NPIPA3, BRICD5, ADH7, LGALS4, CSNK2A3, FAM181B, TNFRSF9, SPRR1B, PAX8, PTH2, PAX7,
CSMD3, DMRTC1B, FOLR3, SIGLEC9, ASB17, NEU4, GABRA4, C19orf67, KCNMB1, SDR9C7, KIAA1755, RLBP1, SPMIP11, KASH5, BNIP5, PLPP4, TRARG1, CCN5, TCIM, GUCY1A1, SMIM40, VSIR, TLE7, PHF24, IRAG2,
GBP4, CCDC187, WDR97, TEKTL1, CIMIP2A, TEX53, C8orf90, CIMAP1B, LCE7A, LOC124903372, FYB2, POU2AF2, ARMH2, PPP1R2C, CBY2, VXN, ST6GALNAC1, CLDN16, VGLL2, SAA4, UTS2, SLC12A3, TBX5, SLC9A3, PDE1B,
AWAT1, KRABD1, GOLGA7B, MAG, TEX101, DMP1, PCDHA7, C9, TARM1, BNC1, TCERG1L, KRT86, FOXN4, TAF9B, SLC2A2, TMPRSS7, PROX2, KCND3, ZNF705B, GATA1, GATA6, TAS1R1, ACTL10, KIF4B, CBX8,
DEFB107B, SCML4, LAIR1, C10orf71, AKNAD1, KCNF1, SLC11A1, PAGE4, MAB21L3, CYS1, TRIM50, C2CD4A, HHATL, BTNL2, KCNS1, OR1B1, IL12A, OR9Q1, ZP4, FBXO39, GP1BB, ACOX2, CCDC154, FNDC8, RSAD2,
SHOX2, CST1, DQX1, NUPR1, MS4A8, TRIM7, NYX, NKX6-1, NKX6-2, TYR, TSPAN16, GJB6, PCDH20, OR2T33, ETV3L, ZNF831, EVI2A, CCDC178, BCL2L15, NT5C1A, IP6K3, ISL2, IL1A, ANKRD20A1, KLK15,
KLK14, FBXL22, ZNF843, HK3, VSTM1, TPPP3, GSTA2, DLX3, PRSS33, ITGA8, TMIGD3, IRX4, TEX38, TMPRSS15, TMPRSS12, RAB7B, FGF9, SGCA, ANKRD30A, NNMT, NPR3, KCNK18, FXYD2, NEUROD2, CACNG3,
AMPD1, CD3D, AMIGO3, NKPD1, IL33, GPRC5D, SYTL4, STMND1, FGF11, EMC1, AMER3, DNAH2, MT1B, NR4A3, DEFB134, TECRL, RERGL, LEP, FAM43A, RASD2, RIBC1, ATP5IF1, IFT56, DMTF1, MCM9,
CSNK1G1, NID2, CAMK2D, MLF1, FMNL3, KMT2B, SYNPO2, MBD5, POU3F1, CAMK2N2, SLC25A10, ASIC4, WNT9B, CDC42BPA, TIMM10B, GTPBP10, EFCAB14, PPM1K, GSS, WFDC10B, PGLYRP1, ATXN7, HYKK, C16orf89, DAXX,
MLC1, RHOXF2, RASAL3, SGCZ, IRF2, HCRTR2, AMBN, PSME3IP1, PADI2, NOD1, DHRS4, BCLAF3, NPIPB6, MLLT3, CTBP1, LXN, RNF125, SH2D3C, LPIN3, SLIT2, ASXL3, RP9, PCMTD1, VAV2, KIN,
NUDT4B, ANGPT4, BRSK2, RAD17, MAP2K3, AP5B1, EVI2B, ACSBG1, MATK, NECAP2, RYR3, JPT1, NF2, GFPT2, RHOU, NOL3, PRICKLE3

Decreased expression (127):
- PGM5 (phosphoglucomutase 5)
- ALPK2 (alpha kinase 2)
- TIAM2 (TIAM Rac1 associated GEF 2)
- TFAP2C (transcription factor AP-2 gamma)
- SOX15 (SRY-box transcription factor 15)
- RSPH6A (radial spoke head 6 homolog A)
- MS4A4E (membrane spanning 4-domains A4E)
- HDAC5 (histone deacetylase 5)
- COLEC10 (collectin subfamily member 10)
- PIH1D2 (PIH1 domain containing 2)
- C1orf53 (chromosome 1 open reading frame 53)
- TMEM63B (transmembrane protein 63B)
- CXCL3 (C-X-C motif chemokine ligand 3)
- CD101 (CD101 molecule)
- LOXL3 (lysyl oxidase like 3)
- GALP (galanin like peptide)
- GRAPL (GRB2 related adaptor protein like)
- HRG (histidine rich glycoprotein)
- LRRC74B (leucine rich repeat containing 74B)
- RNF222 (ring finger protein 222)
- UNC13C (unc-13 homolog C)
- VEGFC (vascular endothelial growth factor C)
- MAPK15 (mitogen-activated protein kinase 15)
- TRIM28 (tripartite motif containing 28)
- S100Z (S100 calcium binding protein Z)
- GPR146 (G protein-coupled receptor 146)
- S100G (S100 calcium binding protein G)
- PLA2G2C (phospholipase A2 group IIC)
- CATSPERD (catsper channel auxiliary subunit delta)
- SMTNL1 (smoothelin like 1)
- IMPG1 (interphotoreceptor matrix proteoglycan 1)
- CCDC17 (coiled-coil domain containing 17)
- BDKRB2 (bradykinin receptor B2)
- XK (X-linked Kx blood group antigen, Kell and VPS13A binding protein)
- C6orf141 (chromosome 6 open reading frame 141)
- PCDHGA3 (protocadherin gamma subfamily A, 3)
- PLPP6 (phospholipid phosphatase 6)
- HHEX (hematopoietically expressed homeobox)
- MUCL3 (mucin like 3)
- H3C13 (H3 clustered histone 13)
- MAP3K19 (mitogen-activated protein kinase kinase kinase 19)
- BSDC1 (BSD domain containing 1)
- GPATCH8 (G-patch domain containing 8)
- RMDN3 (regulator of microtubule dynamics 3)
- RIC8B (RIC8 guanine nucleotide exchange factor B)
- DNAJB5 (DnaJ heat shock protein family (Hsp40) member B5)
- TMEM59 (transmembrane protein 59)
- ZNF671 (zinc finger protein 671)
- RAB11A (RAB11A, member RAS oncogene family)
- CCDC159 (coiled-coil domain containing 159)
- BEST2 (bestrophin 2)
- NDUFA5 (NADH:ubiquinone oxidoreductase subunit A5)
- FRMD5 (FERM domain containing 5)
- KCNS3 (potassium voltage-gated channel modifier subfamily S member 3)
- PAQR9 (progestin and adipoQ receptor family member 9)
- SLC4A1AP (solute carrier family 4 member 1 adaptor protein)
- PNMA8C (PNMA family member 8C)
- NR1I2 (nuclear receptor subfamily 1 group I member 2)
- TERF2 (telomeric repeat binding factor 2)
- RAB5A (RAB5A, member RAS oncogene family)
- RPS6KA4 (ribosomal protein S6 kinase A4)
- MPHOSPH9 (M-phase phosphoprotein 9)
- DNAH12 (dynein axonemal heavy chain 12)
- USP37 (ubiquitin specific peptidase 37)
- ERV3-1 (endogenous retrovirus group 3 member 1, envelope)
- NECTIN2 (nectin cell adhesion molecule 2)
- ZBTB47 (zinc finger and BTB domain containing 47)
- HLA-DMB (major histocompatibility complex, class II, DM beta)
- MYO7A (myosin VIIA)
- TOMM40L (translocase of outer mitochondrial membrane 40 like)
- GAL3ST4 (galactose-3-O-sulfotransferase 4)
- DTL (denticleless E3 ubiquitin protein ligase adapter)
- MAF (MAF bZIP transcription factor)
- LSM7 (LSM7 homolog, U6 small nuclear RNA and mRNA degradation associated)
- ZDHHC4 (zDHHC palmitoyltransferase 4)
- PSKH1 (protein serine kinase H1)
- DNM3 (dynamin 3)
- TEX261 (testis expressed 261)
- TNFRSF11B (TNF receptor superfamily member 11b)
- ATP8A1 (ATPase phospholipid transporting 8A1)
- PNPLA8 (patatin like domain 8, phospholipase A2)
- TRIB2 (tribbles pseudokinase 2)
- KCNMB2 (potassium calcium-activated channel subfamily M regulatory beta subunit 2)
- SSU72 (SSU72 homolog, RNA polymerase II CTD phosphatase)
- CHCHD2 (coiled-coil-helix-coiled-coil-helix domain containing 2)
- SMUG1 (single-strand-selective monofunctional uracil-DNA glycosylase 1)
- XRN2 (5'-3' exoribonuclease 2)
- FAHD2A (fumarylacetoacetate hydrolase domain containing 2A)
- SASS6 (SAS-6 centriolar assembly protein)
- H4C9 (H4 clustered histone 9)
- USP30 (ubiquitin specific peptidase 30)
- MRPL2 (mitochondrial ribosomal protein L2)
- KLHL7 (kelch like family member 7)
- COL4A4 (collagen type IV alpha 4 chain)
- U2AF1 (U2 small nuclear RNA auxiliary factor 1)
- FIZ1 (FLT3 interacting zinc finger 1)
- PPP6R2 (protein phosphatase 6 regulatory subunit 2)
- SGSM1 (small G protein signaling modulator 1)
- FEZF1 (FEZ family zinc finger 1)
- TMEM183A (transmembrane protein 183A)
- PIGS (phosphatidylinositol glycan anchor biosynthesis class S)
- RPS27 (ribosomal protein S27)
- TATDN1 (TatD DNase domain containing 1)
- NRBF2 (nuclear receptor binding factor 2)
- CCNC (cyclin C)
- ZCCHC18 (zinc finger CCHC-type containing 18)
- UQCC5 (ubiquinol-cytochrome c reductase complex assembly factor 5)
- AZIN1 (antizyme inhibitor 1)
- UBE2F (ubiquitin conjugating enzyme E2 F (putative))
- STOM (stomatin)
- SCML1 (Scm polycomb group protein like 1)
- SCUBE2 (signal peptide, CUB domain and EGF like domain containing 2)
- LSM8 (LSM8 homolog, U6 small nuclear RNA associated)
- ANAPC4 (anaphase promoting complex subunit 4)
- RALGAPA2 (Ral GTPase activating protein catalytic subunit alpha 2)
- PLA2G12A (phospholipase A2 group XIIA)
- NCR3LG1 (natural killer cell cytotoxicity receptor 3 ligand 1)
- TEKT3 (tektin 3)
- MRPL46 (mitochondrial ribosomal protein L46)
- ETAA1 (ETAA1 activator of ATR kinase)
- DTWD1 (DTW motif tRNA-uridine aminocarboxypropyltransferase 1)
- BASP1 (brain abundant membrane attached signal protein 1)
- ZDHHC18 (zDHHC palmitoyltransferase 18)
- SMYD5 (SMYD family member 5)
- POM121 (POM121 transmembrane nucleoporin)
- TMEM265 (transmembrane protein 265)
- MAN2A2 (mannosidase alpha class 2A member 2)
